Organism: Homo sapiens
Source: Enrichr library LINCS L1000 Chem Pert
Set type: genes differentially expressed after treatment with a drug or compound
Resource: https://clue.io/

Up-regulated or higher (44):
ACRV1, ADH5, ADSL, AKR1C2, ANK1, AP1S1, AP1S2, ASF1A, ASRGL1, ATP2B1, CAPRIN1, CASP1, CAST, CYP2W1, DDX31, DNMT3L, DPT, EPB41L1, EPS8, EYA2, GRID2, IDUA, IFI44L, ITGB3, KCNA6,
LOX, MAU2, MELK, MGRN1, MRPL15, NPBWR2, NR2F6, PMP22, PNLIPRP2, PTK2B, RARB, RRP8, SNCA, SRCAP, ST3GAL6, TRIM13, ZWINT, ZXDB, ZXDC

Down-regulated or lower (17):
ANXA11, ATP2A3, BCAT1, BCL7A, CD84, CYLD, DENND6B, DHRS12, EFCAB11, EIF1AX, EPAS1, EVL, FLT1, FOLH1, FUBP1, PAFAH1B3, RPL23AP7

Gene set: CPC013 MCF7 24H-BRD-A90643929-10.0
